LM-1685-253
Homo sapiens, Harmonizome dataset CMAP Signatures of Differentially Expressed Genes for Small Molecules

Set type: small molecule perturbation
Association: gene-small molecule associations by differential expression of gene following small molecule perturbation
Measurement: gene expression by microarray

Increased expression (97):
ABHD2, ABLIM3, ACAA2, ACADS, ACSM3, ALPK1, ANGPT4, APPBP2, ARPC4, ATXN8OS, AXIN1, BEST2, BIN1, BMAL1, BORCS6, CAPN9, CARTPT, CASR, CD101, CEACAM1, CHAT, CIB2, COL4A3, COX4I1, CSH2,
CXXC4, ENOX2, FAM107A, FBXO31, FEZ1, FGR, FOXRED2, G0S2, GLI2, GNAO1, GRM8, GYPB, H2AC4, HEMK1, HNF1A, HTR1A, HTR4, ICAM1, ING4, KLHL35, LAMA2, LAPTM5, LGALS9, LMF1, MAPK8,
MASP2, MSRB2, MT1G, NAB2, NFATC1, NUDT4, NUP160, NUP214, OR10H1, PHOX2B, PIK3C2G, PLAAT2, PLXNB3, PNMA3, POM121L9P, PON3, PPP1R10, PUS7L, RAB3A, RNASE3, RNF41, RPAIN, RPL14, RPLP2, RPS11,
S100A3, S1PR4, SGSH, SH2B1, SLC14A2, SLC6A3, SNCA, SNX1, SPDEF, SPINK5, SYT2, TAS2R13, TEK, TIMM22, TMEM140, TRMT2A, TSPAN32, UBE2I, ULBP2, USP20, UTY, VCX2

Decreased expression (100):
SPIB NCS1 FBXO22 SAMHD1 KCNMB3 LMTK1 MTERF4 ACVRL1 CHML ZNF675 ENAH ABCC4 FARP2 EPHA4 IFT22 ANKRD40 FGFR3 RNF186 FOLR3 DCSTAMP ARHGEF28 GK2 NOD1 HSD17B3 SEC24B
LRRC42 ZBTB44 IL10RA ASIP LOC441601 MAGOHB ZC4H2 JOSD1 MICU2 CEP97 LHX6 GABRP ZNF211 SETD1A PLGRKT ZNF536 PPP1R17 PCOTH TANC2 TRAPPC14 LBR KBTBD4 FAM110B CHKB VEGFC
PRDM14 CLDN14 TMSB4Y NRGN TGM5 SH3TC2 MAGEB2 RANBP6 CLEC2B KIR2DS1 VSIG10 GSTT1 PARM1 MVP ROBO1 GNL3LP1 CYSLTR2 PLEKHO2 PDZD8 DRP2 SLC17A3 KIR3DS1 GOLPH3 DPEP1 FOXD1
CUEDC1 TFB2M GLMN ZNF623 GEMIN7 ZNF35 PIP PRMT7 UGT8 PGGT1B SACM1L EPX NPL LOC100127972 ART3 RAB23 GTF2H2B PRMT8 FKBP10 TUBGCP5 TRAC KRABD4 ACBD4 DIO3 CA5BP1
